TET2 KO MOUSE GSE27816 CREEDSID GENE 3127 UP
Mus musculus (genes given as human orthologs), ChEA3 benchmark signatures

Content: genes that go up after a single transcription factor is knocked out, knocked down or overexpressed (GEO study)

Genes (221):
ACAT2, ACSF2, ADAM17, ADGRG1, ADIPOR1, AKR1A1, ATP5F1D, ATP5F1E, ATP6V1F, B2M, BLOC1S2, BORCS5, BRK1, BTG1, CADPS2, CAT, CCL4, CCR2, CD48, CD74, CENPS, CERS6, CISH, CITED2, CLTA,
CMA1, CNDP2, CNPY4, COA3, COMMD8, COMT, COQ8A, CORO2A, CPA3, CRLF2, CRLS1, CUL1, D2HGDH, DAP, DAP3, DDX3X, DECR1, DEPTOR, DHRS3, DLG3, DUSP1, DUSP6, ECM1, EEIG2, EGR1,
EHBP1, EHD4, EIF3I, EIF4A2, EMILIN2, F2R, FABP5, FAM13B, FCER1A, FCER1G, FFAR2, FOS, FUCA1, FXYD5, FYRD1, GABARAP, GASK1B, GBP7, GDF3, GDPD3, GJA1, GLO1, GLTP, GNG12, GON4L,
GZMB, HEXA, HEXB, HINT1, HSD17B12, HYI, IDH1, IER3, IFI44L, IFT140, IGHG3, IL33R, IL5, INO80C, ITM2C, JUND, KCTD6, KDELR1, KLF6, KRT18, LAMTOR4, LILRB4, LPAR6, LPCAT2, LRATD2,
LRWD1, LST1, LYPLAL1, MANEA, MANSC1, MAP3K5, MARS1, MBOAT1, MFSD6, MIMS2, MITF, MOB3A, MRPL32, MRPS30, MYADM, NAP1L1, NCAPD3, NDUFA13, NDUFA6, NDUFB11, NDUFB7, NEMP2, NENF, NFYC, NLRC5,
NNT, OSBPL8, OXNAD1, PAQR7, PBDC1, PEBP1, PERP, PIP4P2, PKD2, PLA2G7, PLAAT3, POLR2I, POLR3GL, PPIL1, PPIL4, PRDX2, PRKACA, PROS1, PRPF31, PRR13, PSMB9, PTP4A3, PYM1, RAB32, RAB5C,
RBAK, RBKS, RBM45, RGS1, RGS18, RNASE6, RNF126, RNF141, RNF217, RPL28, RPL3, RPL35, RPS28, S100A10, S100A11, S100A4, S100A6, SARAF, SCIN, SEC16A, SEC61G, SELENOP, SELENOW, SELP, SFXN3,
SLC15A2, SLC2A1, SLC35E2A, SLC35E3, SLC36A4, SLC6A9, SMIM3, SMIM7, SPIB, SPSB4, SSR2, STAT1, SUMF1, TAX1BP3, TCEAL8, TEFM, TET2, TFEC, TIMMDC1, TMA7, TMEM170B, TMEM185B, TMEM71, TMEM80, TMX4,
TOMM34, TPH1, TPM3, TRAPPC8, TRIM65, TRMT112, UAP1, UBA52, UBALD2, UBC, UPF1, UQCC5, UROD, UTRN, VAMP7, VIM, VPS26A, WDR7, XIST, YAF2, ZMPSTE24
